# CPC008 A375 6H-dm163 brd-k06180729-10.0

Organism: Homo sapiens
Source: Enrichr library LINCS L1000 Chem Pert
Set type: genes differentially expressed after treatment with a drug or compound
Resource: https://clue.io/

Up-regulated or higher (16):
ABCE1, APOC4, ASGR2, ATP5PO, ATP6V0C, BTBD7, CD320, CD74, CRB1, DOCK9, GMFB, NR3C1, NR3C2, NUP188, NUP62, TRMO

Down-regulated or lower (32):
XPNPEP2 BCAR3 LAMB1 DRAM1 ZNF821 WASHC3 TPD52L2 AMD1 NPHS1 LEPR ZNF132 HAVCR1 GALNT3 ALOX5AP HUS1 NSUN6 RTN3 ASGR1 HEG1 HUNK AHNAK ACTG1 ILK OPLAH NFIB
JAK1 BMP8A PTP4A2 AFF1 IPO7 LHCGR ATG12
